Tadalafil_SW 900
Homo sapiens, Harmonizome dataset Tahoe Therapeutics Tahoe 100M Perturbation Atlas

Tadalafil perturbation in SW 900 cell line (Tahoe Therapeutics)

Set type: drug perturbation
Association: gene-drug perturbation associations by differential expression of gene following drug perturbation
Measurement: gene expression by RNA-seq

Increased expression (100):
CD109 MT2A SPAG9 RBPJ RNF145 NDRG1 MRPS6 ENO2 OGA RPS3 PLOD2 UGCG SEC23A NEK7 GBE1 KCNMA1 UBA6 AFDN HYCC1 TRIO P4HB RICTOR HELZ COPA TBC1D8
FNDC3B HDGF SLC2A3 STRN3 APLP2 TPR USP9X CENPF MARK3 IRAK3 RPS2 SLC5A3 MAP4K4 HIVEP2 SUCO WAC BIRC6 CPEB4 XPO1 ANKRD28 ADAM17 NAMPT JMJD1C GPC6 UBR5
POFUT4 SLC35F5 CAB39 TENT2 MCTP2 ABCA1 CNOT1 GIGYF2 FBXL5 CEP192 AKAP10 PTPN12 TBC1D23 RASSF8 SP3 YAP1 PIP5K1A TENT4A ELL2 RANBP9 RCOR1 FOXO3 USP53 FOXJ3 PRRC2C
ERO1B MAP3K9 ERRFI1 SNX13 ATP11A CUL3 ZFC3H1 TNKS PIAS2 HYOU1 PTPRJ GFPT1 PDZD8 DOCK5 CDK19 WDR45B HNRNPD SS18 CCNL1 ATP2A2 DYRK1A KIF16B ORC4 PCNX1 EYA1

Decreased expression (100):
- FN1 (fibronectin 1)
- NRG1 (neuregulin 1)
- GAPDH (glyceraldehyde-3-phosphate dehydrogenase)
- CYP1B1 (cytochrome P450 family 1 subfamily B member 1)
- HMGA2 (high mobility group AT-hook 2)
- ASPH (aspartate beta-hydroxylase)
- HSPA5 (heat shock protein family A (Hsp70) member 5)
- CANX (calnexin)
- TMSB10 (thymosin beta 10)
- DCBLD2 (discoidin, CUB and LCCL domain containing 2)
- VIM (vimentin)
- S100A6 (S100 calcium binding protein A6)
- IFI27 (interferon alpha inducible protein 27)
- HLA-B (major histocompatibility complex, class I, B)
- HSP90AA1 (heat shock protein 90 alpha family class A member 1)
- FTH1 (ferritin heavy chain 1)
- HSP90B1 (heat shock protein 90 beta family member 1)
- MAP1B (microtubule associated protein 1B)
- SQSTM1 (sequestosome 1)
- TMSB4X (thymosin beta 4 X-linked)
- KCNQ5 (potassium voltage-gated channel subfamily Q member 5)
- GLIS3 (GLIS family zinc finger 3)
- PTGS2 (prostaglandin-endoperoxide synthase 2)
- PTMA (prothymosin alpha)
- TPT1 (tumor protein, translationally-controlled 1)
- FTL (ferritin light chain)
- CXCL8 (C-X-C motif chemokine ligand 8)
- SFTPA2 (surfactant protein A2)
- LOC102724023 (glutamine amidotransferase class 1 domain containing 3B)
- TMEM156 (transmembrane protein 156)
- YWHAZ (tyrosine 3-monooxygenase/tryptophan 5-monooxygenase activation protein zeta)
- SYT1 (synaptotagmin 1)
- ITGA1 (integrin subunit alpha 1)
- HMGA1 (high mobility group AT-hook 1)
- TFPI (tissue factor pathway inhibitor)
- PLEKHA5 (pleckstrin homology domain containing A5)
- FOXP1 (forkhead box P1)
- RPS24 (ribosomal protein S24)
- S100A10 (S100 calcium binding protein A10)
- PABPC1 (poly(A) binding protein cytoplasmic 1)
- B2M (beta-2-microglobulin)
- HSP90AB1 (heat shock protein 90 alpha family class B member 1)
- LY6E (lymphocyte antigen 6 family member E)
- RAI14 (retinoic acid induced 14)
- EREG (epiregulin)
- RPS6 (ribosomal protein S6)
- VCL (vinculin)
- CTSD (cathepsin D)
- TAX1BP1 (Tax1 binding protein 1)
- ACTG1 (actin gamma 1)
- ATP1B1 (ATPase Na+/K+ transporting subunit beta 1)
- ARF1 (ARF GTPase 1)
- ETV1 (ETS variant transcription factor 1)
- IFI16 (interferon gamma inducible protein 16)
- PLCB1 (phospholipase C beta 1)
- EIF2AK2 (eukaryotic translation initiation factor 2 alpha kinase 2)
- SOX4 (SRY-box transcription factor 4)
- TFPI2 (tissue factor pathway inhibitor 2)
- ASH1L (ASH1 like histone lysine methyltransferase)
- NCOA7 (nuclear receptor coactivator 7)
- CAPN2 (calpain 2)
- IER3 (immediate early response 3)
- BICD1 (BICD cargo adaptor 1)
- NUCKS1 (nuclear casein kinase and cyclin dependent kinase substrate 1)
- ABL2 (ABL proto-oncogene 2, non-receptor tyrosine kinase)
- LMNA (lamin A/C)
- PHLDA1 (pleckstrin homology like domain family A member 1)
- KLHL5 (kelch like family member 5)
- YBX3 (Y-box binding protein 3)
- RSRC2 (arginine and serine rich coiled-coil 2)
- DST (dystonin)
- BZW1 (basic leucine zipper and W2 domains 1)
- AHI1 (Abelson helper integration site 1)
- LOC112694756 (uncharaterized LOC112694756)
- IMMP2L (inner mitochondrial membrane peptidase subunit 2)
- HSPD1 (heat shock protein family D (Hsp60) member 1)
- HNRNPU (heterogeneous nuclear ribonucleoprotein U)
- TBC1D22A (TBC1 domain family member 22A)
- NR4A2 (nuclear receptor subfamily 4 group A member 2)
- GNB1 (G protein subunit beta 1)
- NTN4 (netrin 4)
- SCD (stearoyl-CoA desaturase)
- TPI1 (triosephosphate isomerase 1)
- RPL37 (ribosomal protein L37)
- RPS21 (ribosomal protein S21)
- SEPTIN9 (septin 9)
- RAB10 (RAB10, member RAS oncogene family)
- RPLP0 (ribosomal protein lateral stalk subunit P0)
- TSHZ2 (teashirt zinc finger homeobox 2)
- RPS20 (ribosomal protein S20)
- H1-0 (H1.0 linker histone)
- OSMR (oncostatin M receptor)
- CHCHD2 (coiled-coil-helix-coiled-coil-helix domain containing 2)
- UBC (ubiquitin C)
- TMEM131 (transmembrane protein 131)
- CD55 (CD55 molecule (Cromer blood group))
- RACK1 (receptor for activated C kinase 1)
- BSG (basigin (Ok blood group))
- SLC38A2 (solute carrier family 38 member 2)
- BOD1L1 (biorientation of chromosomes in cell division 1 like 1)
